Organism: Mus musculus
Source: Enrichr library HDSigDB Mouse 2021
Set type: gene signatures collected for Huntington's disease research
Resource: https://www.hdinhd.org/

Genes (310):
Nup98 Stmn3 Gramd1c Clasp2 Arhgef2 Abca2 Cdk10 Jph3 Fzr1 Ubtf Slco2b1 Uts2 Ogt Cpn2 Mfn2 Wfdc6a Gnb1 Acot7 Samhd1 Adam30 Shc1 Arih2 Grin1 Picalm Sik3
Epyc Btbd2 Elmo2 Grik3 Akt2 Kcnj9 Pip5k1a Nucb1 Asb1 Dazl Csnk2a1 Ifna14 Larp1 Map3k12 Ppp1r3d Smarca4 Kir3dl1 Kcnj1 Vamp3 Ttc9 Mid1 Arf1 Amot Cacng2 Pms2
Csnk1a1 Ralgds St6gal1 Ap2b1 Prkaca Ptprf Crisp4 Syt5 Foxo3 Egfr Ncdn Vamp1 Wdr91 Spg7 Id4 Agpat3 Cep162 Fbln1 Tyrp1 Tmem259 Dkk3 Fscn1 Npr3 Rplp2-ps1 Sirpa
Rtf1 Ranbp3 Btbd7 Rc3h2 Oga Adgrv1 Cacnb1 Iqsec1 Cenpt Akap1 Anp32a Celsr2 Ddx6 Brsk2 Mia3 Spock2 Pola1 Aldh7a1 Tm9sf4 Oprl1 Appbp2 Sptbn1 Exoc7 Orai2 Pip4k2b
Tcf7l2 Ppp2r5d Ajap1 Tsfm Rangap1 Notch2 Slc6a8 Msrb2 Vps13c Ptprn2 Ms4a12 Add3 Rpl24 Tom1l2 Rere Nono Arhgap26 Huwe1 Ccn4 Dst Sh3glb2 St3gal2 Fbxw7 Mttp Mapt
Galnt2 Ube2g2 Ptpn11 Ddah1 Foxn2 Nfyc Efr3b Acad8 Map3k7 Senp3 Tmem63a Rnft2 Cd226 Sncaip Chka Arhgef4 Ube3b Brd8 Lamp1 Sirt4 Atp6v0a1 Adora1 Adam23 Polr2e Bsg
Polr2j Ap3d1 Scamp5 Maz Fhl1 Kpna6 Tug1 Tle4 H4c2 Slc6a7 Pex5 Abhd6 Flii Glyr1 Ctnna1 Niban1 Grk2 Slc17a4 Map1b Dhx30 Slc2a3 Gmnn Hsd17b6 Gpr18 U2af2
Dcn Aim2 Zer1 Clptm1 Gde1 Abca6 Snca Prpf31 Hnrnpu Phf2 Plcl2 Macf1 Cnot3 Tpp1 Aplp2 Tnpo2 Ptprn Eddm3b Fn1 Gpc1 Evl Ptp4a2 Agap2 Csnk1d Itpr1
Nolc1 Bub1 Tppp S100a13 Cep68 Tnk2 Pom121 Tktl1 Arid1a Mapre2 Bcl2l1 Fus Ncoa1 Mlxip Pde4b Dapk3 Rbm5 Rab3gap2 Acp1 Ugt1a9 Srsf1 Etv1 Pkd1 Cd2 Tfap2a
Map2k2 Ddx24 Nup62 Ube4b Tsr3 Slc7a8 Gas7 Stx16 Gpr137 Vps39 Hsf1 Fam186a Apool Anp32e Idh3a Rgs5 Cdk11b Gml2 Lmo2 Arhgap35 Mapk8ip2 Mapk8ip3 Alx1 Hnrnpc Larp4b
Tmem59l Edc3 Slc25a28 Ifrd1 Ipo4 Igsf9b Prkdc Rabep1 Oprm1 H4c14 Rap2b Fads3 Bin1 Disc1 Sdc2 Slc14a1 Egln3 Cenpe Mtmr7 Mapk8ip1 Apba2 Limch1 Scn2b Rap2a Trappc10
Aldh6a1 Limk1 P4hb Ttpal Pipox Cnot8 Hspd1 Tubal3 Tpgs2 A2m Nbn Hnrnpul1 Tgoln2 Hoxb2 Pde4a Numa1 Ssr1 Cdc37 Dtx3 Ilrun Nr2c1 Map7d1 Gabrp Atp2a2 Cdk16
Marcks Pi4kb Cd8a Rras2 Ccdc15 Ctbs Rbms1 Cxcl13 Add1 Arhgdia

Set: HD Grade 0 Markers In Human Frontal Lobe BA4 (HG-U133A) GSE3790
Study: GSE3790
